# hexylcaine-5768

Organism: Homo sapiens
Source: Harmonizome dataset CMAP Signatures of Differentially Expressed Genes for Small Molecules
Set type: small molecule perturbation
Association: gene-small molecule associations by differential expression of gene following small molecule perturbation
Measurement: gene expression by microarray

Increased expression (98):
- UBR2 (ubiquitin protein ligase E3 component n-recognin 2)
- CASP10 (caspase 10)
- HOOK1 (hook microtubule tethering protein 1)
- GFOD3P (Gfo/Idh/MocA-like oxidoreductase domain containing 3, pseudogene)
- BTRC (beta-transducin repeat containing E3 ubiquitin protein ligase)
- ADCK2 (aarF domain containing kinase 2)
- SPTBN2 (spectrin beta, non-erythrocytic 2)
- RGS3 (regulator of G protein signaling 3)
- ATP5MC2 (ATP synthase membrane subunit c locus 2)
- ASPHD1 (aspartate beta-hydroxylase domain containing 1)
- LOC100127972
- RCN3 (reticulocalbin 3)
- FAS (Fas cell surface death receptor)
- CACNB1 (calcium voltage-gated channel auxiliary subunit beta 1)
- CYP2C9 (cytochrome P450 family 2 subfamily C member 9)
- DRD2 (dopamine receptor D2)
- PRR7 (proline rich 7, synaptic)
- FLOT1 (flotillin 1)
- S1PR1 (sphingosine-1-phosphate receptor 1)
- SEMA3B (semaphorin 3B)
- HOMER3 (homer scaffold protein 3)
- KRT2 (keratin 2)
- DOCK5 (dedicator of cytokinesis 5)
- ERC1 (ELKS/RAB6-interacting/CAST family member 1)
- MAOB (monoamine oxidase B)
- IL1RN (interleukin 1 receptor antagonist)
- ZNF154 (zinc finger protein 154)
- PLA2R1 (phospholipase A2 receptor 1)
- PLK4 (polo like kinase 4)
- PPIL2 (peptidylprolyl isomerase like 2)
- RALGAPA1 (Ral GTPase activating protein catalytic subunit alpha 1)
- ADAMTS13 (ADAM metallopeptidase with thrombospondin type 1 motif 13)
- COL9A2 (collagen type IX alpha 2 chain)
- CAPN9 (calpain 9)
- CAMK4 (calcium/calmodulin dependent protein kinase IV)
- GSK3A (glycogen synthase kinase 3 alpha)
- DCN (decorin)
- SH3BP2 (SH3 domain binding protein 2)
- GPM6A (glycoprotein M6A)
- BMP1 (bone morphogenetic protein 1)
- CLEC1A (C-type lectin domain family 1 member A)
- KYNU (kynureninase)
- PAIP2B (poly(A) binding protein interacting protein 2B)
- APC (APC regulator of Wnt signaling pathway)
- SLC6A20 (solute carrier family 6 member 20)
- CD4 (CD4 molecule)
- MMP14 (matrix metallopeptidase 14)
- PVR (PVR cell adhesion molecule)
- SPRED2 (sprouty related EVH1 domain containing 2)
- IL1R2 (interleukin 1 receptor type 2)
- TEX15 (testis expressed 15, meiosis and synapsis associated)
- ABCB1 (ATP binding cassette subfamily B member 1)
- DGCR5 (DiGeorge syndrome critical region gene 5)
- RASA3 (RAS p21 protein activator 3)
- DPF3 (double PHD fingers 3)
- TOP3B (DNA topoisomerase III beta)
- AAK1 (AP2 associated kinase 1)
- VCL (vinculin)
- PI4K2A (phosphatidylinositol 4-kinase type 2 alpha)
- SHOX2 (SHOX homeobox 2)
- SLC3A1 (solute carrier family 3 member 1)
- KCNG1 (potassium voltage-gated channel modifier subfamily G member 1)
- MSC (musculin)
- MYF5 (myogenic factor 5)
- PIK3IP1 (phosphoinositide-3-kinase interacting protein 1)
- RPS6KB1 (ribosomal protein S6 kinase B1)
- AURKC (aurora kinase C)
- GPX3 (glutathione peroxidase 3)
- SMG5 (SMG5 nonsense mediated mRNA decay factor)
- KRT34 (keratin 34)
- FBXW4P1 (F-box and WD repeat domain containing 4 pseudogene 1)
- PTPN22 (protein tyrosine phosphatase non-receptor type 22)
- DIRAS2 (DIRAS family GTPase 2)
- COL6A1 (collagen type VI alpha 1 chain)
- ACRV1 (acrosomal vesicle protein 1)
- TENT5C (terminal nucleotidyltransferase 5C)
- PID1 (phosphotyrosine interaction domain containing 1)
- FRY (FRY microtubule binding protein)
- MFSD6 (major facilitator superfamily domain containing 6)
- ANXA10 (annexin A10)
- IL11 (interleukin 11)
- CHRNA4 (cholinergic receptor nicotinic alpha 4 subunit)
- ICOSLG (inducible T cell costimulator ligand)
- HOXB7 (homeobox B7)
- KCNJ4 (potassium inwardly rectifying channel subfamily J member 4)
- TYMS (thymidylate synthetase)
- URB1 (URB1 ribosome biogenesis factor)
- PARP3 (poly(ADP-ribose) polymerase family member 3)
- KCTD14 (potassium channel tetramerization domain containing 14)
- ALPK1 (alpha kinase 1)
- PLXND1 (plexin D1)
- CCT6B (chaperonin containing TCP1 subunit 6B)
- CACFD1 (calcium channel flower domain containing 1)
- ERGIC3 (ERGIC and golgi 3)
- LAPTM5 (lysosomal protein transmembrane 5)
- ACACB (acetyl-CoA carboxylase beta)
- DBNDD1 (dysbindin domain containing 1)
- GPR17 (G protein-coupled receptor 17)

Decreased expression (99):
- ACKR3 (atypical chemokine receptor 3)
- AKAP7 (A-kinase anchoring protein 7)
- ALOX12P2 (arachidonate 12-lipoxygenase pseudogene 2)
- ANKRD2 (ankyrin repeat domain 2)
- ARHGAP24 (Rho GTPase activating protein 24)
- ARL15 (ARF like GTPase 15)
- ATG16L1 (autophagy related 16 like 1)
- AXIN1 (axin 1)
- B3GALT4 (beta-1,3-galactosyltransferase 4)
- BAP1 (BRCA1 associated deubiquitinase 1)
- BET1L (Bet1 golgi vesicular membrane trafficking protein like)
- BFSP1 (beaded filament structural protein 1)
- BTC (betacellulin)
- C1QTNF1 (C1q and TNF related 1)
- C1R (complement C1r)
- C5 (complement C5)
- CCNJL (cyclin J like)
- CCNO (cyclin O)
- CD82 (CD82 molecule)
- CDKN1A (cyclin dependent kinase inhibitor 1A)
- CFAP45 (cilia and flagella associated protein 45)
- CHAC1 (ChaC glutathione specific gamma-glutamylcyclotransferase 1)
- CHM (CHM Rab escort protein)
- CHRNA9 (cholinergic receptor nicotinic alpha 9 subunit)
- CHST8 (carbohydrate sulfotransferase 8)
- CNIH3 (cornichon family AMPA receptor auxiliary protein 3)
- CPAP (centrosome assembly and centriole elongation protein)
- CRADD (CARD and death domain containing adaptor protein)
- CYP2R1 (cytochrome P450 family 2 subfamily R member 1)
- DDX6 (DEAD-box helicase 6)
- DENND4A (DENN domain containing 4A)
- DNAAF11 (dynein axonemal assembly factor 11)
- DNAL4 (dynein axonemal light chain 4)
- EIF5A2 (eukaryotic translation initiation factor 5A2)
- EYA4 (EYA transcriptional coactivator and phosphatase 4)
- FAAP100 (FA core complex associated protein 100)
- FAM204A (family with sequence similarity 204 member A)
- FKBP10 (FKBP prolyl isomerase 10)
- FRS3 (fibroblast growth factor receptor substrate 3)
- GLB1L (galactosidase beta 1 like)
- GLS2 (glutaminase 2)
- GNAZ (G protein subunit alpha z)
- GNG4 (G protein subunit gamma 4)
- GPATCH3 (G-patch domain containing 3)
- GPX2 (glutathione peroxidase 2)
- H1-3 (H1.3 linker histone, cluster member)
- HLA-DMA (major histocompatibility complex, class II, DM alpha)
- HMOX1 (heme oxygenase 1)
- HOXC11 (homeobox C11)
- HPS6 (HPS6 biogenesis of lysosomal organelles complex 2 subunit 3)
- HROB (homologous recombination factor with OB-fold)
- HSPA1L (heat shock protein family A (Hsp70) member 1 like)
- IDI2-AS1 (IDI2 antisense RNA 1)
- IFT70A (intraflagellar transport 70A)
- IL17RA (interleukin 17 receptor A)
- INO80D (INO80 complex subunit D)
- KBTBD11 (kelch repeat and BTB domain containing 11)
- KIFC1 (kinesin family member C1)
- KMT5A (lysine methyltransferase 5A)
- LIPG (lipase G, endothelial type)
- LOC257152
- LRRK1 (leucine rich repeat kinase 1)
- MCC (MCC regulator of Wnt signaling pathway)
- MFHAS1 (multifunctional ROCO family signaling regulator 1)
- MRM1 (mitochondrial rRNA methyltransferase 1)
- MXRA8 (matrix remodeling associated 8)
- NEAT1 (nuclear paraspeckle assembly transcript 1)
- NECAB3 (N-terminal EF-hand calcium binding protein 3)
- PARM1 (prostate androgen-regulated mucin-like protein 1)
- PCDH17 (protocadherin 17)
- PDE12 (phosphodiesterase 12)
- PDE8B (phosphodiesterase 8B)
- PDPR (pyruvate dehydrogenase phosphatase regulatory subunit)
- PHLDA3 (pleckstrin homology like domain family A member 3)
- PLXNA3 (plexin A3)
- PRR14L (proline rich 14 like)
- RAB3A (RAB3A, member RAS oncogene family)
- RUSC2 (RUN and SH3 domain containing 2)
- RWDD2A (RWD domain containing 2A)
- SCARA3 (scavenger receptor class A member 3)
- SLC39A1 (solute carrier family 39 member 1)
- SLC46A3 (solute carrier family 46 member 3)
- SMARCAL1 (SNF2 related chromatin remodeling annealing helicase 1)
- SRD5A3 (steroid 5 alpha-reductase 3)
- SUGCT (succinyl-CoA:glutarate-CoA transferase)
- TFAP4 (transcription factor AP-4)
- TMEM121 (transmembrane protein 121)
- TNKS2 (tankyrase 2)
- TRPV6 (transient receptor potential cation channel subfamily V member 6)
- TSC22D4 (TSC22 domain family member 4)
- VWA1 (von Willebrand factor A domain containing 1)
- WNT7A (Wnt family member 7A)
- ZBTB3 (zinc finger and BTB domain containing 3)
- ZNF350 (zinc finger protein 350)
- ZNF358 (zinc finger protein 358)
- ZNF41 (zinc finger protein 41)
- ZNF552 (zinc finger protein 552)
- ZNF74 (zinc finger protein 74)
- ZNF778 (zinc finger protein 778)
